# BRD-K91370081_-666_MCF7_6.0_h_10.0_um

Organism: Homo sapiens
Source: Harmonizome dataset LINCS L1000 CMAP Signatures of Differentially Expressed Genes for Small Molecules
Set type: small molecule perturbation
Association: gene-small molecule associations by differential expression of gene following small molecule perturbation
Measurement: gene expression by L1000 assay

Increased expression (177):
1060P11.3, ABAT, ADM, AKAP13, AKAP8L, AKIRIN1, ARID4B, ARIH1, ATF3, ATP1B1, BAZ2B, BCL3, BHLHE40, BIRC3, BRD2, CADM1, CCDC59, CCL2, CCL20, CCN1, CCNL1, CDKN2AIP, CHERP, CHI3L2, CLK4,
CNOT4, COL11A1, COL5A2, COL9A3, COMP, COQ10B, CRISPLD2, CXCL8, CYLD, CYP1A1, CYP1B1, DDIT3, DDX42, DDX5, DIABLO, DNAJB2, DNMBP, DUSP1, DUSP4, DUSP6, ECD, EFNA1, EGR1, EGR3, ELF1,
FBXO11, FOS, FOSB, FOSL1, FOXJ3, FOXO3, GADD45B, GCH1, GEM, GOLGA4, H1-2, H2AC6, H2BC12, H2BC12L, H2BC21, H2BC4, H2BC5, H2BC6, H2BC7, H2BC8, H2BC9, H4C8, HES1, ICAM1, IER2,
IER3, IFRD1, IKBKE, IL6ST, IRF1, JMJD1C, JUN, JUNB, JUND, KDM3A, KDM5B, KDM6A, KLF10, KLF2, KLF4, KLF6, LTF, MCL1, MIR22HG, MYC, NAMPT, NFKB1, NFKB2, NFKBIA, NFKBIB,
NINJ1, NR4A1, NUP58, NUP98, OLFML2B, PELI1, PER2, PHLDA1, PHLDA2, PIGA, PLAUR, PMAIP1, PMEPA1, PPP1R15A, PSME4, PSPC1, PTBP2, RAE1, RBMS1, RCOR3, RELB, RGCC, RHOB, RIOK3, RLF,
RNF10, RRP12, RSRC2, S100P, SAT1, SCYL3, SFRP4, SFTPB, SIK3, SLC19A2, SLC2A6, SNAPC1, SNHG32, SOX4, SREK1, SRRM2, SRSF7, STX1A, SYNGR3, TBCE, TCIM, TERF2IP, TESC, TGM2, TICAM1,
TIPARP, TKTL1, TLK2, TMEM87A, TNFAIP2, TNFAIP3, TNFAIP6, TNFRSF12A, TOP1, TRA2A, TREM1, TRIM33, TSC22D2, TSKU, TXNIP, UBAP1, UPF3B, USP47, VCPKMT, YTHDC1, ZCCHC8, ZFP36, ZMYM2, ZNF140, ZNF24,
ZNF274, ZNF586

Decreased expression (98):
- B3GNT1
- DAB2 (DAB adaptor protein 2)
- IGLL3P (immunoglobulin lambda like polypeptide 3, pseudogene)
- BCHE (butyrylcholinesterase)
- PCNA (proliferating cell nuclear antigen)
- GLDC (glycine decarboxylase)
- FHL1 (four and a half LIM domains 1)
- PRUNE2 (prune homolog 2 with BCH domain)
- ADARB1 (adenosine deaminase RNA specific B1)
- GPNMB (glycoprotein nmb)
- ENDOD1 (endonuclease domain containing 1)
- IGKC (immunoglobulin kappa constant)
- STARD7 (StAR related lipid transfer domain containing 7)
- MPZL2 (myelin protein zero like 2)
- KIAA0930 (KIAA0930)
- DPYSL2 (dihydropyrimidinase like 2)
- CBS (cystathionine beta-synthase)
- TST (thiosulfate sulfurtransferase)
- SEMA5A (semaphorin 5A)
- TRIP13 (thyroid hormone receptor interactor 13)
- CSTA (cystatin A)
- BAG3 (BAG cochaperone 3)
- MXRA7 (matrix remodeling associated 7)
- TFDP1 (transcription factor Dp-1)
- CD24 (CD24 molecule)
- HSP90AB1 (heat shock protein 90 alpha family class B member 1)
- PCK1 (phosphoenolpyruvate carboxykinase 1)
- SEL1L3 (SEL1L family member 3)
- TBC1D16 (TBC1 domain family member 16)
- SYNM (synemin)
- GREM1 (gremlin 1, DAN family BMP antagonist)
- KAZN (kazrin, periplakin interacting protein)
- ADCY9 (adenylate cyclase 9)
- TSPAN13 (tetraspanin 13)
- IMPA2 (inositol monophosphatase 2)
- DEFB1 (defensin beta 1)
- CP (ceruloplasmin)
- TMPO (thymopoietin)
- FGL2 (fibrinogen like 2)
- PXDN (peroxidasin)
- PIK3C2B (phosphatidylinositol-4-phosphate 3-kinase catalytic subunit type 2 beta)
- NDRG2 (NDRG family member 2)
- CCNA2 (cyclin A2)
- NMU (neuromedin U)
- FCGBP (Fc gamma binding protein)
- IGHM (immunoglobulin heavy constant mu)
- PTGIS (prostaglandin I2 synthase)
- HPGD (15-hydroxyprostaglandin dehydrogenase)
- FERMT1 (FERM domain containing kindlin 1)
- SLC38A1 (solute carrier family 38 member 1)
- PPP1R3C (protein phosphatase 1 regulatory subunit 3C)
- DSP (desmoplakin)
- TPBG (trophoblast glycoprotein)
- PDXK (pyridoxal kinase)
- TMEM97 (transmembrane protein 97)
- GNPTAB (N-acetylglucosamine-1-phosphate transferase subunits alpha and beta)
- CYP3A5 (cytochrome P450 family 3 subfamily A member 5)
- MYOF (myoferlin)
- ATP1B3 (ATPase Na+/K+ transporting subunit beta 3)
- C6orf62 (chromosome 6 open reading frame 62)
- ALB (albumin)
- ADIRF (adipogenesis regulatory factor)
- CAV2 (caveolin 2)
- FGFR2 (fibroblast growth factor receptor 2)
- GNAL (G protein subunit alpha L)
- NUP62 (nucleoporin 62)
- SLC25A1 (solute carrier family 25 member 1)
- IGL (immunoglobulin lambda locus)
- BDH1 (3-hydroxybutyrate dehydrogenase 1)
- CRIM1 (cysteine rich transmembrane BMP regulator 1)
- PSMC3 (proteasome 26S subunit, ATPase 3)
- TYMS (thymidylate synthetase)
- IDH1 (isocitrate dehydrogenase (NADP(+)) 1)
- HMGN4 (high mobility group nucleosomal binding domain 4)
- SLC29A1 (solute carrier family 29 member 1 (Augustine blood group))
- DNPH1 (2'-deoxynucleoside 5'-phosphate N-hydrolase 1)
- SKP2 (S-phase kinase associated protein 2)
- THAP11 (THAP domain containing 11)
- IGKV1-5 (immunoglobulin kappa variable 1-5)
- KANK1 (KN motif and ankyrin repeat domains 1)
- PSAT1 (phosphoserine aminotransferase 1)
- C14orf132 (chromosome 14 open reading frame 132)
- CALD1 (caldesmon 1)
- PSMG1 (proteasome assembly chaperone 1)
- MAT2A (methionine adenosyltransferase 2A)
- JCHAIN (joining chain of multimeric IgA and IgM)
- CRP (C-reactive protein)
- FEN1 (flap structure-specific endonuclease 1)
- GJA1 (gap junction protein alpha 1)
- KCTD12 (potassium channel tetramerization domain containing 12)
- GPD1L (glycerol-3-phosphate dehydrogenase 1 like)
- AMIGO2 (adhesion molecule with Ig like domain 2)
- TUBB (tubulin beta class I)
- SH3BGRL (SH3 domain binding glutamate rich protein like)
- ALDH5A1 (aldehyde dehydrogenase 5 family member A1)
- HSPA8 (heat shock protein family A (Hsp70) member 8)
- CD200 (CD200 molecule)
- ANXA4 (annexin A4)
